# HOXB4

Organism: Homo sapiens
Source: Harmonizome dataset CM4AI KOLF21J CRISPRi Gene Perturbation Atlas
Set type: gene perturbation
Association: gene-gene perturbation associations by differential expression of gene A following perturbation of gene B
Measurement: gene expression by RNA-seq

homeobox B4. This gene is a member of the Antp homeobox family and encodes a nuclear protein with a homeobox DNA-binding domain. It is included in a cluster of homeobox B genes located on chromosome 17. The encoded protein functions as a sequence-specific transcription factor that is involved in development. Intracellular or ectopic expression of this protein expands hematopoietic stem and progenitor cells in vivo and in vitro, making it a potential candidate for therapeutic stem cell expansion. [provided by RefSeq, Jul 2008] (NCBI Entrez Gene Database, 3214)

Increased expression (197):
SLC5A9, SHE, MROH2B, MAP1LC3C, SLC17A8, LEKR1, SIAH3, CD48, ZNF541, PDE1B, CXCL14, MEOX1, CDC20B, FPR2, CXCR6, NAT16, CFI, KLHDC1, SCEL, PRR22, PPP1R27, WNT2, TRIM77, HGD, PCDHB1,
GPR55, SLC26A9, NR2F2, MAGEA2, CACNG3, IGFL3, NEUROD4, GALP, CNTNAP4, PNMA5, CCDC87, PTGS2, BMP5, KRT77, MRC1, TMEM89, C8orf74, LOC105378220, PTGFR, CTAG2, DIRAS2, MUSK, PNLDC1, XCL2, CDKN2B,
SLC39A12, SLC6A3, SMIM45, RAX2, MCHR1, ZAR1, MMUT, MPIG6B, ELOA2, SOFU1, CFAP97D1, GNG5B, TMA7B, LOC124903372, DEFB109B, WASH8P, PRR20G, TBC1D3L, ANO3, LOC124909439, SLC6A1, CSRP3, TAS1R2, SLC9A2, CFTR,
C1QTNF9, SLC12A3, EXOC3L1, C7, FRK, GDF6, ZNF705D, VSIG2, FCMR, MYPN, LRTM3, LRRC24, GRIN3A, HELT, NUP153, AGXT2, TRIM50, MAB21L1, ALDH3B2, AKNAD1, TBC1D10C, CYP2A6, GRK1, EHF, RAD51AP2,
CGB7, CEBPE, P2RX3, PRR35, CASQ2, ADCY4, GPR149, GLDC, ORM1, MYLK2, BCL2L15, LHX9, SLC6A20, OTOP2, PNLIP, LY9, CRYBB2, GDPD4, TPPP2, ERICH4, KCNK7, CETP, NCF1, LRRC74B, CHRM4,
FITM1, DDX4, AGR3, LPAR5, PSMA8, MBOAT4, ANGPTL3, SLC38A11, TGM7, TTC36, DMBT1, ATXN7L3, SOWAHD, CRYGB, NIM1K, EIF3D, U2AF1, HARS1, MFSD2A, GIN1, CPSF6, AP1AR, NAA80, FAM117A, SERTAD2,
CLDN20, POLR2E, MBP, RAPGEF3, STAM, ALKBH7, RRP8, C11orf98, ALKBH5, RSPRY1, BBS4, LARS2, INPP5J, DRICH1, AGBL4, UBXN10, GJD3, INSIG2, CALCOCO2, TMEM52, SHCBP1, PSMF1, SCAF8, TTLL7, ANKRD36B,
CCDC88C, ZNF69, PTGES3, SCMH1, RTCA, PIN4, COL18A1, APOOL, KIFC1, RALBP1, SPDYA, ZNF165, SPATA2, CLSTN2, CLUL1, ZNF830, PAWR, COMMD6, TAS2R4, XRCC1, SESN2, HAUS3

Decreased expression (106):
ASIC1, SPATA45, TMT1B, OPRK1, MST1R, IL32, F10, C17orf114, PROX1, KIAA1614, GLA, RIMKLB, PPFIBP2, ERAS, HIGD1C, PROZ, SDSL, NUTM2G, ASB14, TPTE, ITIH6, SYCP1, KLHL35, SRL, CYP2A13,
TMEM176A, CA1, KYNU, RNF39, NXPH3, RGS11, C2CD4B, WNT4, ERVV-2, PLA1A, CFAP126, FSHR, ITGA10, IBSP, MUC16, CA5A, PRTN3, GPR12, CSAG3, IRF2BP2, ENPP3, SPDYE12, THBS1, GTF3C4, CCDC62,
TCEANC, LIMS1, RHCE, RALGAPA2, GLCE, ZNF711, SLC25A27, RUSC1, ANKRD49, H2AC13, TMEM255B, CCDC159, LINGO2, PRPF3, CAP1, IFT70A, SFRP4, ABAT, AP4M1, SOBP, TTLL5, FTO, NCSTN, RECK, LRRC40,
WDR11, ADAMTS4, LRMDA, CNOT9, LRRC49, TSC22D4, PSMB6, LCP1, TAF4, FAM50B, ATG13, SRRM3, WDR83, SDC4, FOXL2, SCN7A, DAPK1, DCAF12L2, SPAG4, CRYGS, TRIQK, PAQR6, CCDC107, ZFTA, ARHGAP35,
MEDAG, ACKR4, MROH8, LIN52, COL27A1, POMT2
